Gene set: CPC015 MCF7 24H-vinblastine sulfate-10.0
Species: Homo sapiens
Database: Enrichr library LINCS L1000 Chem Pert
Set type: genes differentially expressed after treatment with a drug or compound
Resource: https://clue.io/

Up-regulated or higher (108):
- ABCF2 (ATP binding cassette subfamily F member 2)
- ACSBG1 (acyl-CoA synthetase bubblegum family member 1)
- ADCY2 (adenylate cyclase 2)
- ADH5 (alcohol dehydrogenase 5 (class III), chi polypeptide)
- AK2 (adenylate kinase 2)
- AKIRIN2-AS1
- ALG12 (ALG12 alpha-1,6-mannosyltransferase)
- AMACR (alpha-methylacyl-CoA racemase)
- AMZ2 (archaelysin family metallopeptidase 2)
- ANKRA2 (ankyrin repeat family A member 2)
- AP3S2 (adaptor related protein complex 3 subunit sigma 2)
- ARHGAP25 (Rho GTPase activating protein 25)
- ARHGAP28 (Rho GTPase activating protein 28)
- ARHGEF10 (Rho guanine nucleotide exchange factor 10)
- ASMTL (acetylserotonin O-methyltransferase like)
- ATRAID (all-trans retinoic acid induced differentiation factor)
- ATXN2L (ataxin 2 like)
- BAHCC1 (BAH domain and coiled-coil containing 1)
- BATF (basic leucine zipper ATF-like transcription factor)
- BAZ2A (bromodomain adjacent to zinc finger domain 2A)
- BCLAF1 (BCL2 associated transcription factor 1)
- BCR (BCR activator of RhoGEF and GTPase)
- BHLHE40 (basic helix-loop-helix family member e40)
- BNIP3 (BCL2 interacting protein 3)
- BUB1 (BUB1 mitotic checkpoint serine/threonine kinase)
- C10orf95 (chromosome 10 open reading frame 95)
- CACNG5 (calcium voltage-gated channel auxiliary subunit gamma 5)
- CCL19 (C-C motif chemokine ligand 19)
- CDC20 (cell division cycle 20)
- CDHR1 (cadherin related family member 1)
- CEP104 (centrosomal protein 104)
- CEP76 (centrosomal protein 76)
- CFAP410 (cilia and flagella associated protein 410)
- CHRNA4 (cholinergic receptor nicotinic alpha 4 subunit)
- CHRNA9 (cholinergic receptor nicotinic alpha 9 subunit)
- CLDN7 (claudin 7)
- COBL (cordon-bleu WH2 repeat protein)
- COL4A3 (collagen type IV alpha 3 chain)
- COX16 (cytochrome c oxidase assembly factor COX16)
- CPD (carboxypeptidase D)
- CPNE6 (copine 6)
- CRCP (CGRP receptor component)
- CREB1 (cAMP responsive element binding protein 1)
- CTBS (chitobiase)
- CTRB2 (chymotrypsinogen B2)
- CTSB (cathepsin B)
- CYLD (CYLD lysine 63 deubiquitinase)
- DICER1 (dicer 1, ribonuclease III)
- DKFZP434C153
- DSG2 (desmoglein 2)
- DTNA (dystrobrevin alpha)
- EIF4E (eukaryotic translation initiation factor 4E)
- EIF5B (eukaryotic translation initiation factor 5B)
- EPHA3 (EPH receptor A3)
- EXTL2 (exostosin like glycosyltransferase 2)
- FAM149B1 (family with sequence similarity 149 member B1)
- FAM50A (family with sequence similarity 50 member A)
- FGF5 (fibroblast growth factor 5)
- GAPDH (glyceraldehyde-3-phosphate dehydrogenase)
- GNL3L (G protein nucleolar 3 like)
- GPR65 (G protein-coupled receptor 65)
- GRID2 (glutamate ionotropic receptor delta type subunit 2)
- HAVCR1 (hepatitis A virus cellular receptor 1)
- HMX1 (H6 family homeobox 1)
- HOMER2 (homer scaffold protein 2)
- HSD17B11 (hydroxysteroid 17-beta dehydrogenase 11)
- HSF4 (heat shock transcription factor 4)
- ITGB2 (integrin subunit beta 2)
- KCNF1 (potassium voltage-gated channel modifier subfamily F member 1)
- KCNJ5 (potassium inwardly rectifying channel subfamily J member 5)
- KLK2 (kallikrein related peptidase 2)
- LAMP5 (lysosome associated membrane protein 5)
- LILRB3 (leukocyte immunoglobulin like receptor B3)
- LINC00574 (long independently transcribed non-coding RNA 574)
- MBNL1 (muscleblind like splicing regulator 1)
- MVB12B (multivesicular body subunit 12B)
- NPRL3 (NPR3 like, GATOR1 complex subunit)
- NRG1 (neuregulin 1)
- OGFOD1 (2-oxoglutarate and iron dependent oxygenase domain containing 1)
- OTOF (otoferlin)
- OXCT1 (3-oxoacid CoA-transferase 1)
- PDE4A (phosphodiesterase 4A)
- PIGB (phosphatidylinositol glycan anchor biosynthesis class B)
- PLCE1 (phospholipase C epsilon 1)
- PPARG (peroxisome proliferator activated receptor gamma)
- PROS1 (protein S)
- PRPF18 (pre-mRNA processing factor 18)
- PTK2B (protein tyrosine kinase 2 beta)
- RABGAP1 (RAB GTPase activating protein 1)
- SH3BP5 (SH3 domain binding protein 5)
- SPDL1 (spindle apparatus coiled-coil protein 1)
- STK10 (serine/threonine kinase 10)
- SYK (spleen associated tyrosine kinase)
- TAFAZZIN (tafazzin, phospholipid-lysophospholipid transacylase)
- TPI1 (triosephosphate isomerase 1)
- UBQLN2 (ubiquilin 2)
- ZNF783 (zinc finger protein 783)
- ZNF79 (zinc finger protein 79)
- ZNF93 (zinc finger protein 93)
- ZNHIT1 (zinc finger HIT-type containing 1)
- ZNHIT2 (zinc finger HIT-type containing 2)
- ZNHIT6 (zinc finger HIT-type containing 6)
- ZPBP (zona pellucida binding protein)
- ZRSR2 (zinc finger CCCH-type, RNA binding motif and serine/arginine rich 2)
- ZSCAN12 (zinc finger and SCAN domain containing 12)
- ZSCAN16 (zinc finger and SCAN domain containing 16)
- ZYX (zyxin)
- ZZEF1 (zinc finger ZZ-type and EF-hand domain containing 1)

Down-regulated or lower (112):
AADAC, ABCD1, ABCG1, ACOX1, ACRV1, ACTB, ADGRA2, ADRB2, AFF1, AGK, AGPAT5, AKAP13, AMD1, ANKRD12, ANXA3, APOOL, ARHGEF18, ARIH2, ARL1, ARTN, ASNS, ATP2C1, BBLN, BCL6, BMAL1,
CACNG2, CALCRL, CASKIN2, CCL5, CD24, CD3G, CDHR5, CDK16, CES3, CHRNA5, CLDN11, CLEC5A, CLTC, CNOT4, COPB2, COPS7B, COPS8, CREBBP, CREBZF, CSGALNACT2, CTAG2, CTNNA1, CXCR3, DCAKD, DCHS2,
DECR1, DGCR8, DHX9, DNAH17, DNAJC2, DUSP3, EFNA4, EHMT1, ELF4, ETF1, EVX1, FEZ2, FMO2, FOLH1, FOXN1, FRZB, FXYD3, GABBR2, GAS7, GNAS, GNPAT, GPLD1, GPX7, GRN, HFE,
HUNK, IMPDH1, INPP1, ITCH, KHDC4, KIF14, LLPH, LRRC41, LSR, MNAT1, MTCL1, MYL9, NOX5, NPAS2, NR2E3, NR4A2, NRCAM, NRSN2, NRTN, NSUN6, NUP188, PDE4DIP, PGGHG, PRKCI, PSME2,
PTMA, RAI14, RALA, RSRP1, SYPL1, TBC1D13, TMEM109, TPD52L2, WASHC4, ZNF132, ZNF451, ZNF586
